Organism: Homo sapiens
Source: Enrichr library LINCS L1000 Chem Pert Consensus Sigs
Set type: genes differentially expressed after treatment with a drug or compound
Resource: https://maayanlab.cloud/sigcom-lincs/#/Download

Up-regulated or higher (247):
ADGRA3, PTPRD, GPX2, NOL12, ATP5F1C, ASPSCR1, GMDS, MAP2K6, EZR, DNMBP, SEPHS1, EPCAM, ATP5PF, FGFR3, SSBP2, ZBTB18, CYBRD1, SECTM1, MB, TYRP1, GAPDH, SDC2, TWSG1, MYCL, FABP7,
GLUL, SPARCL1, GPRC5A, MYO5C, TTC12, CHEK2, ITGA6, UTRN, AGL, PEBP1, PBX3, RAD23B, SNRPD3, CNN1, TSPAN1, HAT1, CTNND1, PLN, EREG, F2RL1, PAN2, BCCIP, APOLD1, PEX5, LAGE3,
RPP38, PON2, AP2B1, AQP1, MYL1, ZEB1, MAP7, UQCR10, FGGY, ATP2A1, AKR1C1, STK26, OPHN1, SCGB1D2, SPOCK1, CFAP298, DKK1, ENDOG, GATA2, SLC4A4, FAM107A, TPSAB1, TMEM50B, SOX9, COPS7A,
SNRPB, HCK, LGALS3, MCM5, STC1, COL11A1, SERINC5, TTN, CDS1, DAXX, BCL7A, CD74, MSH2, TCTN3, PLEKHJ1, RANBP1, ID3, AGR2, KCNN4, TEAD4, SMARCB1, SCD5, SINHCAF, TNNT1, SLC26A3,
RPS25, PYGM, SCRG1, KDELR3, U2AF1, CD1E, MARCKS, BANF1, LGALS2, HPRT1, TMSB15A, SPATS2L, DCXR, GDI2, RBX1, PDCD4, TIMM17B, SCUBE2, HMGCS2, KLF4, COL18A1, S100A7, HIPK3, BMP4, PRMT1,
NEBL, CD59, ID1, SCGB2A1, CYP4B1, EVL, LRRC17, PLA2G2A, SHQ1, TMC5, ANKRD28, PXMP4, CA2, LZTFL1, HLA-DOB, CD1B, GSTT1, KRT5, TPSB2, GSTO1, ENPP2, SMAD1, KCNJ2, UBE2J1, SERPINA1,
TCL1A, XRCC5, UBE2E3, CCNB1, LEF1, GOLT1B, ALCAM, DES, PIP, CTBP2, MYH11, PHB2, TMT1A, HMBS, ARHGAP5, RELB, TPM2, PCDH9, TRAPPC3, MRPL40, GRB14, ACO2, PLBD1, CLDN8, SUV39H1,
TLK1, CYP1B1, MFAP3L, CSGALNACT1, SDF2L1, MYLK, CREB3L1, RPA3, EIF3L, AGTR1, ALDH1A1, NAB1, QDPR, CASP2, CUTC, FUT9, HBB, PBK, SRC, NKX3-1, EIF3G, PDE4B, CHPT1, DHRS11, CYCS,
TBC1D1, COL15A1, PSMD3, RNASET2, SLC44A4, HIC2, LTF, COL9A3, ACTG2, GAD1, IDE, ASRGL1, PLPP1, GRWD1, EXOSC5, GALNT7, TIAM1, IFI35, MMP12, CCT7, NUDT9, TNNI2, SLC7A11, RFC2, CYTL1,
TBL1XR1, FBXW4, UBE2L3, FOXC1, HMGB2, UGT2B28, MAT2B, TM9SF3, CAVIN2, LMNB1, TGFBR2, CHMP6, PDSS1, ATRX, PPM1H, ZNF395, RGCC, GPM6B, TMEM14B, ERBIN, SERPINA3, SOD1

Down-regulated or lower (243):
ABCA8, ABCC10, ABCG1, ABHD4, ACADVL, ACBD3, ACKR3, ACSL1, ADAM8, ADAR, ADCY9, ADGRG2, ADH1B, ADIPOQ, ADO, AGTPBP1, ALOX5AP, AMIGO2, ANKRD11, AOC3, AOPEP, APOBEC3G, ARMCX1, ARMCX3, ARMCX6,
ASS1, ATF3, AZU1, BEX1, BHMT2, BRD2, BRD4, BST2, C7, CALCB, CAMK2N1, CANT1, CAPN2, CCN1, CCND2, CD55, CD69, CDA, CDIPT, CDKN2C, CEACAM5, CEACAM6, CEBPB, CELF2, CES1,
CHI3L1, CHRDL1, CLC, CLEC2B, CLIC5, CNIH4, CPM, CTSA, CXCL13, CXCL14, DDIT3, DEGS1, DNAJA3, DNMT3A, ECM1, EIF1AY, ELANE, ENAH, FABP4, FADS1, FCGR2A, FEZ1, FN1, FNDC3B, FOXO3,
FUT1, FYB1, G0S2, GABRE, GALNT14, GLG1, GNAS, GOLGA8H, GPR65, GPX3, GSPT2, GSTA4, HBEGF, HEATR1, HILPDA, HMG20B, HMGCS1, HOPX, HSPB8, HTATIP2, HTRA1, IFI16, IFI27, IFI44, IFI44L,
IFI6, IFRD1, IGFBP4, IGFBP5, IKZF1, IL6R, INSIG1, IRS2, ITGAM, ITM2A, JAKMIP2, JMJD6, KCNAB2, KCNK3, KLF11, KLHL20, KLHL21, KLHL24, KRT14, LAMB1, LAMP5, LDOC1, LGALS3BP, LPCAT1, LPL,
LRRFIP1, LY6E, LY75, LYPLA1, MAF, MAGEA3, MEOX2, MGLL, MMD, MNT, MS4A3, MS4A4A, MXRA5, MXRA7, NAV2, NELL2, NETO2, NFAT5, NHERF1, NID1, NPC1, NPIPA1, NPY1R, NRCAM, NRIP1,
NUP58, NVL, NXN, PAM, PARP6, PBX1, PCDH8, PCLAF, PDE3B, PDPK1, PDZD2, PELO, PHLDA1, PIK3R1, PLAAT3, PLAC8, PLIN1, PLIN2, PLSCR3, PLTP, PPP1R16B, PRKCB, PRUNE2, PTGER4, RAB29,
RAB33A, RABGAP1L, RAP2A, RARRES2, RBM34, RBP1, RBP4, RBPMS, RCOR1, RGS1, RHOB, RIOK3, RIT1, RORA, RSAD2, RSF1, RUNX1T1, RUNX3, SAMSN1, SC5D, SCD, SCG2, SCG5, SCPEP1, SECISBP2L,
SEMA3G, SERPINB2, SERPINE2, SIKE1, SLC22A3, SLCO3A1, SMYD3, SOAT1, SOBP, SPON2, SQLE, STAR, STX1A, SUSD4, SV2B, TCN1, TIMP3, TLR4, TMEM255A, TMEM63A, TNC, TNS1, TOB1, TPP1, TPST1,
TREM1, TRIP6, TSPYL4, UBE2Q1, UPP1, USP3, VAMP1, VEGFA, WASL, WDR26, WIPI1, XAF1, YY1AP1, ZBTB38, ZC3HAV1, ZEB2, ZNF281, ZNF83

Gene set: Ibudilast
